CRCGN017_MCF10A.WT.HP_24H:N24
Homo sapiens, Harmonizome dataset Carcinogenome Chemical Perturbation Carcinogenicity Signatures

indeno[1,2,3-cd]pyrene 11.31 um perturbation at 24 h in MCF10A.WT.HP (Carcinogenome)

Set type: small molecule perturbation
Association: gene-small molecule perturbation associations by differential expression of gene following small molecule perturbation
Measurement: gene expression by L1000 assay

Increased expression (36):
- PROS1 (protein S)
- LYN (LYN proto-oncogene, Src family tyrosine kinase)
- CNRIP1 (cannabinoid receptor interacting protein 1)
- HBB (hemoglobin subunit beta)
- HBA1 (hemoglobin subunit alpha 1)
- IGHMBP2 (immunoglobulin mu DNA binding protein 2)
- ISOC1 (isochorismatase domain containing 1)
- WDR7 (WD repeat domain 7)
- TIPARP (TCDD inducible poly(ADP-ribose) polymerase)
- ACAA1 (acetyl-CoA acyltransferase 1)
- SLC35B1 (solute carrier family 35 member B1)
- SLC25A13 (solute carrier family 25 member 13)
- SLC5A6 (solute carrier family 5 member 6)
- DUSP11 (dual specificity phosphatase 11)
- FGL1 (fibrinogen like 1)
- TLR4 (toll like receptor 4)
- LOC122526780 (uncharacterized LOC122526780)
- RHOBTB1 (Rho related BTB domain containing 1)
- C5 (complement C5)
- DENND2D (DENN domain containing 2D)
- ST6GALNAC2 (ST6 N-acetylgalactosaminide alpha-2,6-sialyltransferase 2)
- ELOVL2 (ELOVL fatty acid elongase 2)
- LGMN (legumain)
- CILP (cartilage intermediate layer protein)
- GZMK (granzyme K)
- NOSIP (nitric oxide synthase interacting protein)
- PLXDC1 (plexin domain containing 1)
- RAB27A (RAB27A, member RAS oncogene family)
- HNRNPH2 (heterogeneous nuclear ribonucleoprotein H2)
- OLFML2B (olfactomedin like 2B)
- COX6A2 (cytochrome c oxidase subunit 6A2)
- KBTBD2 (kelch repeat and BTB domain containing 2)
- DFFB (DNA fragmentation factor subunit beta)
- BAZ2B (bromodomain adjacent to zinc finger domain 2B)
- FIS1 (fission, mitochondrial 1)
- H2AX (H2A.X variant histone)

Decreased expression (20):
- TNIP1 (TNFAIP3 interacting protein 1)
- SLC7A5 (solute carrier family 7 member 5)
- RBM34 (RNA binding motif protein 34)
- THAP11 (THAP domain containing 11)
- RGS2 (regulator of G protein signaling 2)
- HS2ST1 (heparan sulfate 2-O-sulfotransferase 1)
- NUP88 (nucleoporin 88)
- DNAJA3 (DnaJ heat shock protein family (Hsp40) member A3)
- CBR3 (carbonyl reductase 3)
- MXI1 (MAX interactor 1, dimerization protein)
- SLAMF1 (signaling lymphocytic activation molecule family member 1)
- PFN1 (profilin 1)
- CNIH4 (cornichon family member 4)
- EFL1 (elongation factor like GTPase 1)
- SGF29 (SAGA complex associated factor 29)
- EXOSC4 (exosome component 4)
- ANKFY1 (ankyrin repeat and FYVE domain containing 1)
- MRPL37 (mitochondrial ribosomal protein L37)
- GBP2 (guanylate binding protein 2)
- LAMA5 (laminin subunit alpha 5)
